Set: Tetracycline-520 uM in DMSO-Rat-Primary rat hepatocytes-1d
Species: Rattus norvegicus
Database: Enrichr library DrugMatrix
Set type: genes differentially expressed in rat or human cells and tissues after a compound
Resource: https://ntp.niehs.nih.gov/drugmatrix/

Up-regulated or higher (323):
Actl6a, Acy1, Adprs, Akr1a1, Alb, Ankrd13c, Ap2m1, Apcs, Apoa2, Apoc1, Arfrp1, Arl2bp, Arl8b, Armcx3, Atad3a, Atf3, Atg101, Atp5mc2, Atp5pb, Atp5po, Atp6ap2, Atp6v0b, Atp6v1f, Bola1, Bri3,
Brk1, Btf3, Btg3, Bud23, Bzw1, C1h11orf58, C1qbp, Cad, Carhsp1, Cars1, Casp4, Ccdc86, Ccng1, Cd14, Cd63, Cdc42, Cdipt, Cdv3l1, Cebpd, Cfl1, Cib1, Cisd1, Clns1a, Cnih4, Cnppd1,
Coa5, Commd8, Cox5a, Cr1l, Cstb, Ctsl, Cuta, Cxcl1, Cxcl9, Cycs, Dalrd3, Ddx24, Ddx39a, Dennd5a, Desi2, Dgat2, Dnajb9, Dnlz, Dnttip2, Dohh, Dot1l, Dph3, Dpm2, Eef1b2, Eif2s1,
Eif2s2, Eif3g, Eif4e2, Eif4ebp1, Emc3, Etf1, Exosc4, Fads3, Fam32a, Fam98a, Fbl, Fbxo7, Fcf1, Fcgrt, Fip1l1, Fkbp11, Fkbp1a, Gadd45a, Gar1, Gars1, Gem, Get4, Glmp, Gnpnat1, Gpnmb,
Grpel1, Gspt1, Gsta2, Gstp1, Gtpbp2, Guk1, Hspa5, Hspb8, Hspbp1, Hspe1, Iars1, Ier2, Ifrd1, Immt, Ints14, Isg20l1, Itgb1bp1, Itpa, Jagn1, Jtb, Kansl2, Klf6, Kmt5a, Lamtor1, Lcn2,
Ldha, Lgals3, Lmbrd1, LOC100912041, LOC690257, Lsm5, Ltap1, Lypla2, Macroh2a1, Maml3, Map2k1, Mapk6, Mat2b, Micos10, Mrpl17, Mrpl21, Mrpl28, Mrps18b, Mrps30, Mrps7, Mrto4, Msl2, Ndufa3, Ndufa5, Ndufaf8,
Ndufb7, Ndufb8, Nedd8, Ngdn, Nifk, Nme1, Nme2, Nob1, Nop58, Npc2, Npm1, Nr0b2, Nsa2, Nsmce1, Nsun2, Ntmt1, Nudc, Nufip1, Nupr1, Nxt1, Osbpl9, Oser1, Osgin1, Ovca2, Pacc1,
Palm2akap2, Pcbp1, Pcbp4, Pdcd2, Pdcd6ip, Pdlim1, Pdrg1, Pfdn1, Pfdn2, Pgam1, Phb2, Phlda3, Plat, Pmm2, Pno1, Pnrc1, Pole4, Polr1h, Polr2g, Ppa1, Ppif, Ppp2ca, Prdx1, Prps1, Psat1,
Psma2, Psma5, Psma6, Psmb3, Psmc1, Psmc2, Psmd4, Psmd6, Psme1, Psme2, Psmg1, Pttg1ip, Pum3, Rab11a, Rab24, Rab5if, Rack1, Rad23b, Ran, Rbis, Rbm8a, RGD1561181, RGD1563521, RGD1565157, Rheb,
Rhog, Rnh1, Rnps1, Rpl10a, Rpl12, Rpl23, Rpl29, Rpl32, Rpl35a, Rpl39, Rpp14, Rps10, Rps11, Rps15, Rps17, Rps3a, Rps6, Rps8, Rpsa, Rraga, Rsad2, Rsl1d1, S100a10, S100a16, Sar1b,
Sars1, Sec11a, Selenow, Serpina10, Serpina3c, Sft2d1, Shmt2, Sirt7, Slc31a2, Slc3a2, Snrnp27, Snrpb, Snrpel1, Sod1, Sod2, Son, Spns1, Ssr2, Stbd1, Stk10, Stmn1, Sub1, Swi5, Taf6l, Tbca,
Tcp1, Tecpr1, Timcc, Timm10, Timm8a1, Tmed10, Tmed7, Tmed9, Tmem11, Tmem147, Tmem223, Tmem256, Tmem50a, Tnfaip1, Tnfrsf12a, Tpd52l2, Tprg1l, Tpt1, Trex1, Trir, Tsen15, Tuba1b, Txn1, Txndc12, Txnl4b,
Ube2b, Ube2f, Ube2r2, Unc50, Uqcrh, Urod, Usp18, Usp5, Utp3, Vdac3, Vps29, Vps72, Wbp2, Wdr12, Wdr83os, Wfdc2, Yae1, Ybx3, Yrdc, Ythdf3, Zfp142, Zfp219, Zwint

Down-regulated or lower (277):
Nlgn2, Pkdcc, G3bp2, Atp5f1c, Apoe, Selenbp1, Inhbe, Copz1, Srd5a1, Cyp2c22, Cltc, Bsg, Upb1, Sert1, Fgb, Rrp7a, Rpl6, Ppfibp1, Cfi, Pccb, Adm, Slc40a1, Gstm1, Stat3, Chst10,
Spp2, Psmd2, Myadm, Sh3bgr, Aifm1, Rps20, Sft2d2, Tpm4, Atp5f1a, Cp, Enpp3, Aldh3a2, Mag, Mrps5, Nsdhl, Cxxc5, Slc2a2, Mfge8, Slc4a4, Msrb1, Plg, Tubb5, LOC120101643, Zfp36l1, Proc,
UGT1A6, Adi1, Ugt2b15, Fat1, Hmgn1, Mgst1, Kcna2, Glyatl2, C2, Maob, Glul, Sult1a1, Bnip3l, Hnrnpa1, Cnn2, Acadl, Arf4, Itm2c, Nr2f6, Nt5e, Rnf128, Tram1, Sdhd, Itgb1, Tns1,
Lrpap1, Pdk1, Psma1, Hprt1, Clu, Adora3, Vps51, Ctsc, Nrep, Acaa2, Pgrmc1, Cav1, Ostf1, Rbp1, Agrn, Mgat3, Pgk1, Sorbs1, Pabir1, Nptxr, Cideb, Rarres2, Tsc22d1, Dis3l, Tars1,
Vmp1, Ldhal1, Tubb4b, Lamp2, Chmp5, Tceal9, Trak2, Ccni, Akr7a3, Avpr1a, Smad5, Canx, Mrfap1, Armc10, Fth1, Snx3, Anxa5, Copb2, Ibsp, Vdac2, Cyp4f6, Cd1d1, Pyroxd2, Ca3, Dcakd,
Gldc, Pgap6, Plbd2, Cpb2, Dynlt3, F10, LOC100910973, Hadh, Selenop, Col18a1, Pah, Jun, Pigr, Apoa1, Adtrp, Gpx2, Atp5mc3, Gdi2, Tcea3, Dusp2, Pdlim5, Ubl3, Gbe1, Gda, Csrp1,
Baat, Sqor, Tm4sf4, C4bpa, Tacr1, Spcs3, A2m, Gc, Dpp4, Ctsd, Acta1, Mbd3, Cast, Akr1c14, Itih4, Cryab, Pawr, Ephx1, Gclm, Slc12a7, F5, Nipsnap3a, C3, Mif, Akr1d1,
Ccn2, Comt, Nipsnap1, Sorbs2, Gclc, Ebpl, Marcksl1, Ugdh, Copg1, Slc25a3, P4hb, Nnt, Flna, Nudt21, Nedd4, Ap3m1, Gnai3, Pecr, Mgmt, Gamt, Mpc1, Col4a5, Ei24, Crot, Nfe2l2,
Stard7, Hp, Ahcy, Acadm, Pdia4, Glod5, Suclg1, Ak3, Arhgap8, Fads1, Mgat1, Slc38a4, Tmem176a, Hmga2, Lyplal1, Myh9, Pbld1, Prelid1, Ppp2cb, Serpinb9, Rbbp7, Septin2, Sptbn1, Tmed2, Nap1l4,
Cyp1a2, Dstn, Hnrnpk, Pls3, Hspa8, Hsd17b6, Itih3, Bex3, Med1, Mal2, Serpina3n, Perp, Fam162a, Btbd2, Echs1, Acta2, Popdc2, Tgm2, Slc22a18, Serpina3m, Cdh1, Tagln, Khk, Rab11b, Tmem222,
Tspan3, Retsat, Wdr1, Tmem128, Anp32a, Ermp1, Vtn, Yipf1, C13h1orf115, Tsen34, Ptgr1, Hrg, Lurap1l, Egln1, Grhpr, Ugp2, Slc39a4, Cyb5a, Cdo1, Cth, Srsf11, Trap1, Atp5f1d, Tmem205, Orm1,
Slpi, Hibadh
